Genomic K562 Shrna Lncrna-Iirx GSE120337 1
Homo sapiens, Enrichr library RNAseq Automatic GEO Signatures Human

Study: GSE120337
Set type: genes differentially expressed between conditions of a GEO RNA-seq study

Up-regulated or higher (250):
AAMDC AC004556.1 AC006509.7 AC006978.6 AC159540.14 ADAM32 ADAMTS4 ADAMTSL3 ADGB AL365202.1 AL513523.1 AL513523.2 ALDH7A1 AMZ1 ANAPC15 ANKRD18B ANKRD20A11P ANKRD20A2P ANKRD36B ANKRD36C AP002962.1 APRT ARL6IP4 ASTN2 ATOX1
ATP5F1AP10 ATP5F1D ATP5F1E ATP5IF1 ATP5ME ATP5MJ BLOC1S1 BLVRA BTBD9 CACNA1A CCDC122 CCDC170 CCDC34 CCDC85B CD63 CDCA4P3 CDH7 CHMP4A CIB1 CLTB CNPY3 COL6A3 COX14 COX4I1 COX5B
COX6B1 CYP46A1 DHRS4L2 DNAAF1 DPP7 DYNC2I2 EBP EDF1 EEF1D EGFL8 EMX2 ERP29 ETFB FAM50A FBXO15 FDXR FGF23 FIS1 FKBP2 FRK GAGE12F GAGE12G GAMT GLYAT GPRC5A
HBA1 HBE1 HBG1 HBZ HINT1 HINT2 HLA-DQA1 HLA-V HMGN5 HRAS HSH2D HSP90AB4P IAH1 IGHVII-30-43 IGSF6 ISG15 ITFG2 KCNJ6 KLRD1 KRT8P39 LAMTOR2 LAMTOR4 LGALS14 LRRC75A LRRK1
MAB21L3 MAP1B MAPK11 MICOS10 MICOS13 MPHOSPH8 MPV17L MROH7 MRPL23 MRPL28 MRPL52 MRPS11 MRPS34 MT-ND6 MTHFD2 MTRFR MYL6 MYL6B NAA10 NAT14 NDUFA1 NDUFA13 NDUFA2 NDUFA3 NDUFB1
NDUFB10 NDUFB11 NDUFB9 NDUFS6 NME2 NPM1P40 NQO2 NSRP1P1 NSUN5P2 NTHL1 NUDT1 NUPR1 OR2B2 OR51J1 OR7E12P OR8B7P PABPN1 PAXX PDE10A PDGFA PDZD7 PET100 PFDN5 PGM5P2 PHPT1
PIN4 PLA2G4C POLE4 POLR2J POLR2J3 POM121L7P PRKAR2A PSMA7 PYM1 RAB13 RFXANK ROMO1 RP11-1023L17.2 RP11-113I24.1 RP11-124L9.1 RP11-124L9.2 RP11-1264N5.1 RP11-298I3.5 RP11-386I23.1 RP11-526D8.7 RP11-631M6.2 RP11-746P2.6 RP11-749H20.3 RP11-848G14.5 RP11-8L18.2
RP11-974F13.5 RP11-98J23.1 RP9 RPL11 RPL12 RPL13 RPL23A RPL24 RPL27 RPL27A RPL29 RPL3 RPL36 RPL36A RPL37A RPL39 RPL8 RPL9 RPL9P8 RPLP1 RPLP2 RPS12 RPS18 RPS19 RPS20
RPS21 RPS27 RPS27A RPS29 RPS3 RPSA RPSAP36 RRBP1 SCUBE3 SEM1 SERINC3 SERPINB6 SINHCAFP3 SLC16A4 SLC27A5 SLIRP-OT1 SMIM11 SMN2 SNF8 SNRPD2 SPC24 SPDYE2 SPTLC3 TARM1 TEDC1
TLR3 TMED3 TMEM141 TMEM256 TMEM91 TMSB10 TNNT1 TOMM7 TRAPPC3L TRIM56 TRPM8 UPK3BL1 VAMP8 VEGFB XAF1 XKR5 ZACN ZNF121 ZNF26 ZNF264 ZNF302 ZNF506 ZNF581 ZNF814 ZRSR2

Down-regulated or lower (250):
MCU, PJA2, ERAP1, KDM1B, TMEM140, MYSM1, TRIO, CAMSAP1, LRBA, RB1, NR2C2, PDPK1, ELOVL6, TTI1, LIFR, ZKSCAN8, MPDZ, CAPRIN1, UBR2, NUP153, OCRL, DCAF1, USP34, ZMYM4, RLF,
BZW1P2, BCR, SPTLC1, DCLRE1A, BBS10, WASHC5, IPO7, VPS13B, TOP2B, HIVEP1, DHFRP1, LGR4, CPD, BMI1, SFMBT2, TRRAP, CITED2, DYRK3, RTTN, NEK7, ARFGEF1, PANK3, TRAPPC11, RBM12B, PHF8,
CRYBG3, CTD-2545M3.6, MAN2A1, XPO1, H2AC13, ZBTB5, ADD3, CLINT1, COPB1, SOS1, PKD1P6, CDK17, OSBP, WASHC4, SLC30A10, SEC23A, TCAF1P1, CNOT1, NCAPD2, CUL2, CEP85, MAP3K1, HBP1, TAB2, TBC1D23,
CLCN3, PKD1P5, ZFPM2, NCAPD3, KIDINS220, BCOR, ZNF318, MTBP, ARHGEF12, RBL2, SNX9, KBTBD4, CDK13, CDC14A, MAT2A, PIKFYVE, RP11-958N24.1, CKAP5, ANKRD52, MICAL2, ABL1, CTNND1, CNST, KIF23, KDM3A,
HECTD1, MTND2P28, GNS, AFF4, NSF, SETD2, LTN1, ANLN, PRPF8, IGF2R, RAPGEF1, XPO7, NUP98, EFR3A, KDM5B, RASA1, TRAPPC8, KDM6A, CAD, ADAM10, CTD-2116N17.1, DENND4C, AQR, NUP188, OR2C3,
TASOR2, DIP2B, APC, TFRC, RAB23, RBFOX2, MBTD1, HEATR5B, SMN1, GALNT7, MT-ND4L, ATP7A, ITPRID2, PHF3, UBE3C, GBF1, PTGFRN, ARFGEF2, POLR2A, IGF2BP3, USP32, MSN, TCF12, NBR1, NCKAP1,
NUP205, RP11-1212A22.1, RAB3GAP1, TSTD2, ICE1, ZCCHC14, CFAP97, RAPGEF6, SCAMP1, OR51B5, CEP192, MAPK1, TRIP12, JAK2, BACH1, GTF2I, VPS13A, CEMIP2, DSG2, RIC1, STAMBP, WDR48, IQGAP2, RALGAPB, KIAA1586,
TRAPPC10, IL6ST, KNTC1, FCHO2, TLCD4-RWDD3, ARHGAP42, BUB1, MBTPS1, ALMS1, RP11-384K6.6, ANO6, ANKS1A, ADAM9, KDM3B, DMXL2, SETX, NEMP1, JAK1, ANKRD50, ESYT2, ITGB1, MLLT10, USP25, TNKS, DNAJC6,
FNDC3A, ERLIN1, BLTP1, ELF1, RP11-603J24.9, BTAF1, GAB1, HERC1, CEP170, USP24, STAM, POM121, DNAJC13, PTAR1, GTF2IP4, COPA, KIF2A, UFL1, TMEM161B, TBCK, MTOR, RNF19A, H2BC7, KDM7A, ATP2A2,
ZNF217, UBR5, UBP1, VIRMA, BIRC6, DHX40, RP11-529K1.3, KIF20A, TNKS2, AL109923.1, SCYL2, MED13L, ATP11B, MIB1, PIK3C2A, NCR3LG1, LHX4, ADGRG6, TRAF6, MAN1A1, USP54, AL022067.1, STAG2, RESF1, STIL
